CPC012 ASC 24H-t5220758-10.0
Homo sapiens, Enrichr library LINCS L1000 Chem Pert

Set type: genes differentially expressed after treatment with a drug or compound
Resource: https://clue.io/

Up-regulated or higher (15):
- ADRB3 (adrenoceptor beta 3)
- AMZ2 (archaelysin family metallopeptidase 2)
- BMP3 (bone morphogenetic protein 3)
- CCND3 (cyclin D3)
- CCNF (cyclin F)
- CD69 (CD69 molecule)
- DHRS12 (dehydrogenase/reductase 12)
- DRD1 (dopamine receptor D1)
- HERC6 (HECT and RLD domain containing E3 ubiquitin protein ligase family member 6)
- KIF22 (kinesin family member 22)
- NRF1 (nuclear respiratory factor 1)
- PIK3CA (phosphatidylinositol-4,5-bisphosphate 3-kinase catalytic subunit alpha)
- PMM2 (phosphomannomutase 2)
- PTK2B (protein tyrosine kinase 2 beta)
- SEC63 (SEC63 protein translocation regulator)

Down-regulated or lower (33):
GRIN1, GJB3, CD8B, ALPG, PPFIBP2, BICD2, PTPN21, XK, CCDC30, CNOT3, ZXDC, CNOT8, CDC14B, POP4, MOG, PPP1R14B, CASP10, MPP3, ZNF395, ENPP1, ANXA7, CACYBP, P2RY13, AKAP13, KCNK5,
HAVCR1, PPIA, AFF1, ALG12, ZWILCH, GABBR2, ADA, BFSP2
